Organism: Homo sapiens
Source: Enrichr library LINCS L1000 Chem Pert Consensus Sigs
Set type: genes differentially expressed after treatment with a drug or compound
Resource: https://maayanlab.cloud/sigcom-lincs/#/Download

Up-regulated or higher (249):
A2M ABAT ABCB6 ABCD3 ABCG2 ACAT2 ACKR3 ACSM3 ACTG2 ACTR10 ADGRE5 ADGRG6 AFP AGR2 AGT AGTR1 ALDH6A1 ALOX5AP AMIGO2 AMZ2 ANAPC13 ANXA6 APOM AQP1 AQP5
ARG1 ASCL1 ATG3 BDH2 BEX1 BGN BPI BTBD3 C1QA C1QB C2CD5 C3AR1 CALCA CAMP CANT1 CCDC92 CCL4 CCN2 CCNG2 CD14 CD200 CD99 CDKN2C CEACAM1 CEACAM6
CEACAM8 CGRRF1 CHMP3 CLEC3B CLEC5A CLGN CNIH1 CNN1 CNN3 COXFA4L2 CP CRIP2 CRISP3 CRLF1 CSRP1 CST3 CXCL3 CYB5R1 DAPK1 DDR2 DDX60 DEFA4 DIXDC1 DLK1 DLX5
DMD DNAJC12 DPYSL3 E2F2 EGLN3 EIF5 ELOVL2 ENOPH1 ENPP1 ESM1 ETNPPL FADS2 FAM13A FAM162A FAXDC2 FBLN2 FBN2 FBP1 FCGRT FGFR1 FGL2 FLNA FN1 FOXO4 FRZB
FST FZD5 GBE1 GCH1 GHR GJA1 GNA11 GNB1 GNG5 GPR88 GRAMD1C GSTA1 GSTM3 HHEX HMGCS2 HSPG2 ICAM2 ID4 IFI27 IFI6 IFRD2 IGF1R IGFBP5 IL11RA ITGA5
ITGA6 ITGB2 JMJD6 KCNE4 KHDRBS3 KLHDC2 LANCL1 LDOC1 LGR4 LMO3 LOXL2 LY6H LYPD1 LYZ MAPRE1 MARCKSL1 MEIS1 METTL9 MFAP2 MORF4L1 MPPED2 MSX1 MTUS1 MXRA7 MYH11
MYLIP NDFIP1 NFATC3 NPY NSF NUPR1 PAN2 PAPOLA PCOLCE2 PCP4 PDE4B PDGFD PEG3 PENK PGAM1 PLOD2 PLPP1 PLPP3 PNMA2 POLR1D PPARD PPM1D PPP1R11 PPP1R3C PRG2
PRKACB PRPSAP1 PRUNE2 PTTG1IP PTX3 PUF60 RAB32 RAMP1 RBBP7 RBBP8 RNF13 RTRAF S100P SARAF SCGB2A2 SCP2 SCRG1 SDC2 SEC31A SELENOP SERPINA1 SERPINA6 SIX1 SLC14A1 SLC35A5
SLC47A1 SMARCA1 SMC1A SMTN SOBP SORBS1 SORBS2 SORL1 SPAG5 SPG21 SPIN1 SPRY1 SRGN TAF7 TAGLN TCEA1 TCN1 TENT5A TF TFPI TFR2 TGFBI TJP2 TMBIM4 TMEM126B
TMEM47 TMEM59 TMT1A TMX1 TNC TOB1 TOMM34 TRMT5 TSPAN12 TSPAN7 TSPAN8 TYROBP UAP1 UBE2D3 UBL3 VCAM1 VEZF1 WASF1 WDR45B WFDC1 WFDC2 YWHAB ZNF586 ZSCAN18

Down-regulated or lower (250):
UBQLN2, STK39, PERP, DUOX2, CRYAB, CCL5, SLC7A1, MAGEA4, ADIPOQ, MKI67, NMU, PAK1, SPIB, MAP3K5, PGGHG, G0S2, BHLHE41, SMYD3, TRIP6, DHRS9, PLA2G2A, BLNK, MMP3, ANXA1, ARHGAP32,
S100A9, TRIP13, TPD52, S100A14, OLFM4, CCNB1, PREPL, SLC12A2, EGR2, ZIC1, ARHGEF7, FADD, PIK3C2B, TNFRSF11B, REG3A, CHD7, FAP, CDK5R1, SPRR3, TRIM38, COQ8A, TMPRSS3, MT1G, CALB2, MDFIC,
PHACTR2, TRIB2, CHI3L1, BUD23, LBP, ECHDC3, ABHD11, MT1E, GALNT11, MICALL2, CLIP4, MKNK1, FMO2, KLK10, DEFA5, RPP38, CAMSAP1, FOSL2, KLK8, ADH1B, PPM1G, CIB1, MME, JCHAIN, NR2F1,
CDCP1, ZMYM2, TYMP, COL6A1, KLK13, GOLGA8A, CNOT4, PPL, SCD, THBS2, ADM, TCEAL9, GPRC5A, PI3, CRYBG1, SLC5A6, SLC1A1, CLIC5, CCR7, LUM, CLTB, ADAM12, NME3, KLRB1, MT2A,
LYPD3, PIEZO1, KLF4, RRM2, NRCAM, PTGES, MTPAP, VDR, NAMPT, DEGS1, TMEM158, PLAAT3, CEMIP, UPK3B, CCR2, VTCN1, BACH2, AQP9, DHDDS, LRRC8B, TUBB2A, DSP, EFHD1, PLXNA1, RAB11FIP1,
TYRO3, NTS, MAGEA6, MRPS30, SEMA3C, IL7R, ASS1, ICAM1, RAD23B, MMP7, CXCL13, MRPL33, SHB, CTNND1, ZNHIT1, CARD10, NCK1, EPHB2, NEBL, KRT16, MAPKAPK2, RELN, MOCOS, CXADR, LCP1,
POLR2H, ATOX1, PHLDA2, MAGEA12, SERPINE2, GTPBP8, TRIM29, CAD, RARRES1, AKR1B1, CDC123, EFEMP1, RBP1, CD36, GNAS, ADO, TSPAN4, SERPING1, SASH3, IPO13, DEFB1, RBM26, STAT4, GATA6, RRAS2,
NXN, PREB, TFAP2C, HACD3, NUSAP1, GABRE, GALNT12, POU2AF1, ATP1B3, RND3, CSTA, S100A7, PLXNB2, LEF1, SLC25A46, GSDME, S100A8, OBSL1, SPRR2B, MCM10, RBM34, HLA-DQA1, ITK, MAMLD1, CSK,
ADA, SLC38A1, NUP85, COL11A1, ACSL1, CYP1B1, REPIN1, PODXL, CHST4, PLCG2, PRKAR2B, NETO2, GABRP, CEMIP2, ACAA2, PEA15, PAX5, IER5, ABCB1, STAT5A, FBXO21, SYBU, EPB41L4B, DNAAF5, UCHL1,
EGR1, HMG20B, FXYD3, FKBP11, ZNF195, REG1B, BIK, TP53I3, XPNPEP1, MCM6, CTSH, REG1A, RALGDS, RBKS, MAGEA3, KRT13, LAMP3, CELF2, PDZK1IP1, FYB1, ASB13, GSE1, GGCT, RUNX3, LYN

Gene set: Thiamphenicol
